Gene set: AW-15-2439_0.01uM
Species: Homo sapiens
Database: Harmonizome dataset NIBR DRUG-seq U2OS MoA Box Gene Expression Profiles
Description: Dose=0.01uM, 4-(Naphthalen-1-yl)-2-aminothiazole, 5-HT2B Antagonists targeting HTR2B (Novartis, 151342)
Link: https://pubchem.ncbi.nlm.nih.gov/compound/151342
Set type: drug perturbation
Association: gene-drug perturbation associations by differential expression of gene following drug perturbation
Measurement: gene expression by RNA-seq

Increased expression (3):
TIMM8B JPT1 NDUFA11

Decreased expression (2):
- CCNA2 (cyclin A2)
- STAG2 (STAG2 cohesin complex component)
